BA-60-RH02_0.1uM
Homo sapiens, Harmonizome dataset NIBR DRUG-seq U2OS MoA Box Gene Expression Profiles

Dose=0.1uM, 3-(4-(8-Amino-3-tert-butylimidazo(1,5-a)pyrazin-1-yl)naphthalen-1-yl)-1-(3-(trifluoromethyl)phenyl)urea, IRE1 RNase Allosteric Inhibitor targeting ERN1 (Novartis, 73425700)

Link: https://pubchem.ncbi.nlm.nih.gov/compound/73425700
Set type: drug perturbation
Association: gene-drug perturbation associations by differential expression of gene following drug perturbation
Measurement: gene expression by RNA-seq

Increased expression (8):
S100A6 S100A2 CCNI PRR11 SERPINH1 MRPS18B COX8A TXN2

Decreased expression (6):
- ZNF740 (zinc finger protein 740)
- MAGED1 (MAGE family member D1)
- MYL6 (myosin light chain 6)
- SF3B6 (splicing factor 3b subunit 6)
- RPL11 (ribosomal protein L11)
- SENP1 (SUMO specific peptidase 1)
